# AD Up-Regulated Genes In Choroid Plexus GSE110226

Organism: Homo sapiens
Source: Enrichr library HDSigDB Human 2021
Set type: gene signatures collected for Huntington's disease research
Resource: https://www.hdinhd.org/

Genes (1186):
STARD3 CASP1 FOSL1 CMIP GPR4 TEPSIN EVA1C ADGRE5 PDGFRA BID ARHGEF5 ARAP1 DLGAP4 RNPEPL1 POLR3D UBN2 COLGALT1 PTX3 SPSB1 TICAM1 RIMKLA TNFRSF10B PFKFB4 IGF2R KRI1
BAG3 QTMAN OPA3 SMIM3 TNFAIP3 UCP3 CASP5 PDCD6 ASB6 KIF1C TBC1D22A BDKRB2 BACH2 DIPK2B TREM2 ISG20 LRP1 NATD1 CD38 LPP CASP4 GADD45B BASP1 GFPT2 ABLIM2
LMNB2 MCTP1 RHOXF1 TRPM3 GET1 RGP1 CUX1 STAT5B ARHGAP10 THSD7A GPR84 PDE4D UNC13A STAT6 LZTS1 ANKZF1 SSH2 IL15RA POU2F3 ZMIZ1 SERPINH1 FAM50A CDC42EP2 HILPDA FBXO42
TRPC4 IRS2 KIF13B CSF3 HMBOX1 PIK3R5 P4HA2 ARAF ZMYND8 ERC1 ZNF598 PLOD3 USP20 TSHZ3 CLRN3 ADCY1 FAM53B POP1 RIT1 POGLUT1 LCOR SERTAD1 MXD1 WIPI2 HIVEP3
CDC25B PLEKHM1 DENND4B EIF4EBP1 LILRA6 LYG1 OTUD7B NPTX2 AURKC ITPRIPL2 LIN7A CCL20 MLXIP IRF3 MAOA CDK2AP2 P2RY2 TLCD2 MSTO1 SERP1 UBE2D3 ITGA5 SF3B3 SLFNL1 IL17RA
CNNM3 MAPK13 CCND3 SLC11A1 CD276 IL20RB ABCA3 TNFRSF10D TFAP2A MLLT6 RORA YPEL2 KCNJ14 CDKL4 FNIP1 COL28A1 PI4K2A BRWD3 CEACAM6 SIGLEC5 MAP2K2 KCNN4 LILRA5 WSCD1 SLC35E2B
ARHGDIA CEACAM5 SH3BGRL3 TTLL11 SERPINF2 GRK6 SLAMF8 ARHGAP35 TNFAIP1 CHD3 MLYCD PLEKHA4 WASH4P STAC2 FNDC4 CEP85 ATP10A VASP PNP TRAF6 NFIC FICD FES IKBIP BCORL1
GRHL3 SOX4 ADAM20 MSC ATP6V1C2 SH3BP2 C2CD4B KIAA1549 SEMA4B PXDC1 UBR4 ATOH8 LRIT3 ALPL SLC5A3 SECTM1 DDIT3 DNAJC12 GNRH1 CEACAM19 STX1A GAB4 ZNF692 ZNF558 SIAH2
SLC66A2 SLC18A2 KIFC3 CEBPB PANK2 WFIKKN2 WASH6P LCN10 RAB3C DOK3 CBFA2T2 NR1D1 ARID5A PLOD2 CXCL5 RAB27A STC1 TIMP1 GNA14 GJA4 CBARP ABI3 GAK TSHZ2 DDX27
F2 FCHSD1 NDE1 PDXK DPP9 CEP104 SYVN1 OSCAR TNFSF13B COXFA4L2 SCAF4 SYS1 TNXA ST14 PAPOLG ANKRD13D DIP2A SLC7A1 CELF6 STK35 SLC1A5 ABCG1 BEND7 CUZD1 ZXDC
GPR3 RGS16 SPHK1 GATAD2A MYH9 SIGLEC14 TCP10L KLHL5 NTRK3 IL27RA SPOUT1 PRSS50 SLC35C1 AEN GRIN2D TRAF1 FAM222B CDCP1 CHST3 ZNF106 MARK2 ZBTB1 ZC3H12A TRAF3 KLF6
FMN1 IP6K1 ACSL6 HSD17B6 RBM4 PLIN4 SNHG15 RNF24 JMJD7-PLA2G4B ANKLE1 LILRA3 SETD5 NOP2 ARPP21 DMP1 ASPHD2 PLAUR KCNJ11 SLC1A1 PLAC8L1 RYBP WASH3P AGT PSG9 DGKD
ZSWIM4 SORT1 RTF2 MTF1 RAB33A MEFV DLL4 ATP6V1B2 STK24 ICOSLG ETV6 CCDC86 WDTC1 PEA15 TRIM29 NPC1 NINL ANXA11 ZNF623 PPP6R3 DCAF4L2 ZBTB16 ZNF263 ANKRD11 RHOBTB2
IPO9 CAPN10 SMTN PPP6R1 PSG1 WAS SPP1 CD44 TXLNG AADACL4 DOCK6 MRTFA AXIN1 MVB12B DST MAN2A2 LINC-PINT SERPINE2 KRTDAP SYTL4 PRKD2 SLC35E2A ACO1 FBXL20 PHKA1
PCGF2 ACSBG1 CRTC2 ZFHX3 PSG7 P4HA1 PPARA ARF1 A4GALT H2AX FAM89B GPRIN3 ARID5B PUS7 BOP1 CUL3 PCSK1 ASXL2 ZMIZ2 PRDM15 UBE2O SERPINE1 ATG101 NKD2 CENPS
NDRG1 WASF2 FOXO3 PLIN1 CXCL6 LILRA1 PTTG1 SMG5 CRTC3 INF2 SPNS2 LIN37 PTTG3P VSIR GRK5 CENPS-CORT IL33R ZNF557 SERPINB8 SGTB NT5DC2 NFKB1 USB1 DGAT1 PLEKHG2
CBLB CHD5 TRIP10 BNIP3L TFEB SOBP PAG1 DTX1 MSR1 DNHD1 PDLIM4 KATNA1 RANGAP1 PSG3 ITPKC TCIRG1 PML IL4R IGFBP4 PHLDA2 ZBTB40 MT2A TNNI2 LONRF3 PRR14
WDR81 SLC43A3 BICRA C1QA APOLD1 EXTL3 HP1BP3 PVR CHAC1 CEACAM1 SH3TC1 SCD MORC2 EPS8L2 TSPAN14 PLEK2 NEDD4L TMOD2 SDCBP2 FER1L4 XIRP1 NGF APOC2 GALNT15 CYP2S1
PLEKHF1 CCNF TBC1D1 RND1 ZNF462 TEP1 BCL6 SEMA6B SLC25A37 RHOG PIK3AP1 TSGA10 COQ8A UGGT1 AMOTL1 VPS37C LAT2 RERE GPRC5A AUP1 EGLN3 HCN2 URB1 SLC52A3 SMIM24
SMURF1 PARVG RND3 SLC35B1 QSOX2 USP6NL IRF2 DOT1L DHX34 NOLC1 SLC22A23 ZDHHC8 BCL3 SOCS3 TCOF1 TADA2B SHB HAUS8 SLC7A9 BRSK2 FBXL6 ADORA1 PMEPA1 SP6 JOSD1
CYRIA FAM124A MFHAS1 PTPN2 CD2BP2 ARHGAP26 TRMT1 CHD7 G0S2 PTCHD4 BIRC3 CEP152 CHST11 SHOX2 NADK IRAK3 SLCO4A1 RHBDF2 PPP1R15A TENT5B CIC TPM4 BRPF3 SIRT7 MEN1
MYO9B PCBP3 CAMTA2 CFB NLGN4Y MLXIPL NCAPH2 VEGFA KLHL17 RPS6KA3 CCNY JAK3 PWWP3A FOXK2 SIPA1L2 DAGLB BACE2 ITGB4 DRAM1 C1QTNF1 TNIP1 WASH2P RUSC2 ADGRE2 NLRC4
EVC2 YY1 LCP1 TAFA1 PSD3 SPON1 LOX SERPIND1 CDKL5 IL3RA PDZD8 SASH1 COL4A1 CHRNA3 BHLHE41 LSMEM1 DENND1C FBXW5 JMJD6 MSI2 SRARP FLT4 ATG9A PTPN5 ACADVL
CD40LG CELSR3 ASB13 SRGAP2 OTULIN ZNF48 TESK1 ANKRD37 TNFRSF10C HMGA1 LILRB1 NOD2 SPINK8 RIMBP2 SERPINA1 PGPEP1 BMP1 MOGS COLEC10 LILRB2 ZNF358 LETM1 ZBTB21 LCP2 TLE3
TSPAN17 MAP3K5 MAP3K11 MAP3K13 IFITM1 AGFG2 BCAR1 ELL2 PSG6 KLHL25 ORAI1 LPCAT1 SHMT2 ZFAND2A CNKSR3 GOLPH3L UGCG CRELD1 SNHG3 RGS3 VXN ZNF668 SNAP23 SP110 ZNF420
IPMK LYAR MC1R PPP1R18 ISM2 HPCAL1 LRRC25 FAM177A1 DCAF4 CCDC110 BCL2L1 TMTC2 DEDD2 DNAJB5 SPAG5 COL7A1 HIPK2 HDAC7 HYOU1 KSR1 CHI3L1 LPCAT3 INKA2 SLC12A7 DDX21
LARGE1 PGAP6 EDN1 KALRN ALPK3 ABHD5 MLKL ZSCAN4 VRK3 CCDC88B QPCT ZBTB44 SLC52A2 PLIN2 MED14 ARHGAP32 GALNT2 ALPK1 NR5A2 FXR1 LRP10 ZSCAN22 AKT1S1 EDC4 FAR2
VDR PIP5K1C TMEM184B CHST1 LOXL2 SREBF2 NMB EP400 SH3RF3 F2RL3 CYTH1 DMBT1 SAP30 ZNF609 TDRD6 WASHC1 ATG4B YWHAH DEFB1 PPP1R12C PLXNA1 ARHGEF4 LGALS8 PDXDC2P STK40
CRYBG1 TEAD4 MDN1 CALCA ARRB2 TESC ZDHHC18 FNDC3B TOX3 ITSN2 CPM TMEM269 MAFF RMC1 SYN1 UPP1 SIK2 CD300E VIPR2 RUBCN PRELP SLC38A12 DIDO1 GPR137C BRD4
ACER2 HTRA3 FOSL2 FAM20C EYA4 CNIH4 ECE2 ZNF467 FURIN NUDT4 PNPLA6 ELOA AGO2 MT1X CABYR ITPRIP HERC2 TNFRSF1B MFSD12 STX4 MGAT5 CD160 CRISPLD2 SOD2 NNMT
ATP13A1 CXCL2 CEP350 IFITM3 NKX3-1 NHLH1 CREBRF NPAS2 CD59 LILRB5 SAP30L ARID1B KCNE4 SPEN TBC1D16 RNF122 PHF19 PCK1 PIP4K2A IFRD1 NAMPT LSAMP TMEM171 IPCEF1 ANGPTL4
ATP13A2 BUB3 IL6 NACC1 MAPK1IP1L RAMP1 SLC25A28 FHDC1 NKD1 GGT5 LIF CDK10 RIN3 RBM19 DUSP16 DIO2 MIOS PIM1 CD93 GAB2 STX11 MAP3K6 ACTN1 FAAP20 ULK2
SART1 MAPKAPK2 MYPOP SCO2 PDE7A CDKN3 EFNA1 CSF1 GDPD3 PNRC1 GNGT1 NSD3 RAI1 DNTTIP2 CSNK1E SQOR FHIP2B ALOX15B KCNJ8 ETNK2 EGLN1 CHRNA5 PXK ZNF592 TMEM140
SELP DDX56 ATXN2L STAT5A CLEC4E PGF GMPPA CXCL3 IFNAR2 SLC23A3 LARP1B MLLT3 MARCHF3 PDE1B RBFOX1 GNA12 SLC67A2 TAF3 IL11 UBE2H TRNP1 RBM15B MAMDC4 GNA15 NFIL3
SPTLC2 ISM1 CST3 LLGL2 HMOX1 FBLN1 SNAI1 ICAM1 VPS18 SPDYA SBNO2 PARVB TNXB KLC2 CD55 RAB20 PHF1 DENND5A TMUB1 HSF1 HAPLN3 JADE1 TFR2 MTHFR SH3GL1
IKZF1 DUSP4 PMFBP1 PSG4 MAP3K3 FBXO32 GLIS3 TOR1AIP2 RBCK1 ARRDC2 ZNF282 TM2D3 SEMA3F SAFB ZBED4 MAF1 CBL SOCS1 RLF FUT1 TAGLN2 MBOAT7 RBM33 RAB11FIP5 TUBGCP6
FJX1 CEACAM7 CAPG SH3PXD2B GID4 ZNF395 H2AC4 HIVEP2 ADAMTS9 CNOT8 SERPINA2 EFCAB3 ARMC12 PUS3 PTGIR TNS1 B4GALT5 KCNJ15 SERPINA3 H2AC8 SLC16A3 RAB15 TRIO SPTBN5 FGR
ZNF202 MS4A14 DCUN1D3 FERMT3 CLEC5A SGPP2 ABCC3 PITPNM2 DOCK9 RPS6 RARRES1 ABL2 ZNF335 IRF7 TLR6 PLEKHG1 CHRDL2 SHKBP1 PTTG2 RPL28 LILRA2 KHNYN RBPMS GFOD1 PPP4R2
PNLDC1 ELF4 LIPG ZNF292 TGM2 AFDN PDLIM1 KIRREL1 PDXDC1 TFCP2L1 IER3 POLG MROH6 PLEKHM2 RXRA SLC52A1 ELMO3 AP1AR HIGD1B CCNA2 DCAF4L1 AP1G2 CABLES1 RGS9BP SPRY4
SNX27 WDR59 ELL SLC26A6 KDM6B COL4A2 NLGN4X CKS2 DNAJB1 CDC42BPB STK10 MUC1 VPS37A SELPLG NOCT MEDAG CD300A ZNF473 ATP6V1B1 TAOK3 CARHSP1 TAF5 DDX18 ZBTB7B ARL5B
ARHGEF10L TMEM154 KDM5C TNFRSF12A ECE1 DBF4 TMEM164 SLC43A2 C1R TMEM185B CYP27B1 CDK18 PPP2R5B KIAA0513 RAD54L MXI1 ADM KLF13 ARHGEF19 UBALD2 PHF21A SFI1 TNIP2 TECPR2 TMEM170A
AKAP13 TNFRSF10A ADGRG1 SSH1 MFGE8 MAFG RAB43 MPST STXBP1 TMEM127 SHC2 ZNF341 BORCS8 FAM107A SPATA2L OLAH IGSF21 CANT1 PSG8 EPN2 SIRPA CTTNBP2NL CSNK1D IL18R1 GPATCH4
APBA3 AGAP3 MYO1F PRDM2 SRCAP PRR5 TPTEP2-CSNK1E TMEM255B ADAMTS4 OXTR RASL10B ZRANB1 KDM8 STRN4 ZNF646 TATDN2 INHBB BAZ1A MADD TDRD9 MTA3 PFKP RAB31 ALKAL2 PNPT1
DNAJC5 SYCE2 CLASRP MAP3K9 LILRA4 CASTOR2 CEBPD NLGN2 VCL NUP98 TIPE3 GNB1 NFKB2 RPS6KA2 ENTPD1 RBMS2 INPP5B HGF RSL1D1 HTT TXNDC11 CTIF EIF5 DNAJA4 AGFG1
PPRC1 ITPK1 SLA LPL ATXN7 LRRC8A MGAT1 IFFO2 PLSCR1 ARG2 HPSE KLC1 IER5L CHD6 SPCS3 PALM PKNOX1 CERT1 SLC68A1 CASTOR3P TMEM81 MEG3 VMP1 GPAT2 ERO1A
HOOK3 ENTR1 ANKH REXO1 SPTBN1 ST3GAL1 STC2 PGK1 STAT3 DYNC1I1 LRG1 ARHGEF11 FKBP11 FAM219A MFAP3 HCK WDR55 CDC42SE1 CHD2 IFNAR1 CCDC149 GRAMD1A SLC17A9 FABP3 CGGBP1
FAM222A HIC2 MIDEAS CXCL1 FLT1 MTHFD2 REPS2 NSD2 RFTN1 STARD10 TNK2 JAG1 GLRX PHF10 THBS1 ULK1 CNOT12 PLA2G4B GPRIN1 AXL PLXNA2 SYNPO NFATC1 EMILIN2 SOWAHB
GABRE HK2 TNFAIP6 THOC2 FSTL3 DENND3 ARID3A OSMR KLHL2 IGF1R ZNF219

Study: GSE110226
